# MAP3K12

Organism: Homo sapiens
Source: Harmonizome dataset LINCS L1000 CMAP CRISPR Knockout Consensus Signatures
Set type: gene perturbation
Association: gene-gene associations by differential expression of gene A following perturbation of gene B
Measurement: gene expression by L1000 assay

mitogen-activated protein kinase kinase kinase 12. This gene encodes a member of the serine/threonine protein kinase family. This kinase contains a leucine-zipper domain and is predominately expressed in neuronal cells. The phosphorylation state of this kinase in synaptic terminals was shown to be regulated by membrane depolarization via calcineurin. This kinase forms heterodimers with leucine zipper containing transcription factors, such as cAMP responsive element binding protein (CREB) and MYC, and thus may play a regulatory role in PKA or retinoic acid induced neuronal differentiation. Alternatively spliced transcript variants encoding different proteins have been described.[provided by RefSeq, Jul 2010] (NCBI Entrez Gene Database, 7786)

Increased expression (249):
ATF3, IFI27, TUBB2A, HSPA1A, THBS1, EGR1, AGR2, CCN2, CRYAB, CXCL14, DNAJC12, DACH1, UPP1, PSMB8, SKIC8, CCNA2, TOX3, KLF6, CNTN1, PALLD, SFRP4, CHMP4A, NPC2, NEU1, C3orf52,
SPINK4, POLR2D, LCN2, DAAM1, CD52, PELI1, TNFAIP3, KHDRBS3, RIOK3, RAB11FIP1, MVP, EFNA1, JUNB, CD3D, SPINK2, DNAJB1, CLEC3B, S100A14, IL18, BTG2, ISG20, ATP6V1G1, CDKN1A, ETS1, MCOLN1,
OSR2, CXCL1, CRIP1, MYB, MRPS16, REG1A, EGR3, PTP4A1, TMC5, TFF1, TXNDC9, TMEM176B, DNTT, TUFT1, ECM1, GAB2, HPRT1, TCIM, HLA-DQA1, CHIC2, NAT1, COMP, CXCL2, TSPAN8, VAMP8,
H1-2, TPPP3, RMND1, HDAC9, REG3A, EPB41L3, H2BC5, HSPA2, DMAC2L, H2AC6, RFC2, MUC2, MIR22HG, PDZK1IP1, ASCL1, JPT1, SERPINA5, NRCAM, ESR1, MAL, CPM, PROM1, ABCB1, CMAHP, IFT20,
HMOX1, SNHG32, TUBB2B, LAMA3, ACP5, SH2D1A, KLF4, CAB39, ATP2B1, SLC12A2, BIK, IGFBP2, GATA6, RBPMS, FGF13, OAT, ABCA8, SLC44A4, RNF167, REG1B, KLF10, SH3TC1, MAP7, PSAP, DNAJC6,
PMAIP1, MBL2, AREG, ELL2, DUSP5, DDIT3, BAMBI, CLU, PTPRN2, CRK, ZNF277, EFHD1, RSL1D1, BIRC3, THBS4, FYN, MYO6, MAP1LC3B, BTG1, MICB, LCK, AOX1, AKIRIN1, ICAM2, MED6,
CASP1, CEACAM6, H2AC25, EEIG1, PCSK1N, RPL36, HSPB1, CYP1B1, SEMA3B, LGALS3, HCP5, HSPB8, MFAP5, SELENOW, GADD45A, HTR2B, PLA2G2A, MEN1, AOC1, NPY1R, RALA, CASP10, TENT5A, CCP110, KLK12,
FGFBP1, AMOTL2, IL32, CALCOCO2, ZNHIT3, CELF2, GCNT3, CCNB1IP1, ACP1, BST2, GPX1, GNAO1, FBLN5, CLCA1, LST1, CD34, LCP1, TNFSF10, HSPA4L, TFPI2, LIAS, CD55, JAM3, LAMA2, SERPINB2,
PXDC1, CARHSP1, TMEM100, GOLT1B, MICA, TSLIG2, RHOB, SOWAHC, NR4A1, HLA-F, JUN, BBLN, KIAA0753, RBM3, H2BC9, SASH1, HPSE, HIPK3, PLIN3, NFKBIA, PHLDA1, DDX42, PSMB9, TPD52L1, HSPA6,
INPP4B, ATP10B, NDUFB7, INHBA, IL1A, HLA-F-AS1, CEBPG, SIRAL2, CITED2, SPINK1, H1-0, GLRX3, ITCH, RETREG1, TNXB, CLTB, SPATA7, ADPRM, PPP1R15A, DLK1, FRMD4B, TANK, CALCA, LPIN1

Decreased expression (249):
GNAS C2CD5 PCNA TMSB15A FASN APMAP MAGEA3 SRGN GINS1 DNAJA3 TCF4 PIGB NELL2 PBX1 CELSR1 CCNB1 SPARC TGM2 COL6A3 CBS NUSAP1 HCRT PTN PWP1 SEC14L1
COL6A1 ZNF395 CLC SLC6A8 SCD5 LMNB1 ABCC4 COL3A1 SERPINB3 KIF20A KCNJ16 HLTF NTRK2 JCHAIN ASPM COL1A2 MCCC2 NTS LOXL2 UAP1 MTCL1 FOXM1 LOX SLC35E2B SLC2A4RG
NETO2 PRAME SNX5 GRIA2 ICMT LAMC1 LY6E ENO2 CRKL KIF14 EFEMP2 SOX9 NDRG3 ZMIZ1 KIF18B CHI3L1 DNMT1 SPRR3 LRRC17 NCAPD3 TMT1A SH3BGRL RAD51AP1 COPS7A SHC1
SEMA3C LYZ YTHDF1 CDC7 RAPSN SOX11 NELFCD PPP3CA HK2 S100A8 DDX17 GPAA1 KRT13 CADPS2 CAMSAP2 MARCKSL1 RAB21 TPI1 VAMP1 TIMP1 PLP2 SERPINB4 PLXNA1 TFR2 FABP4
ZWINT FGFR3 RFC5 SMAD3 SLC75A1 CNDP2 NCAPD2 PRC1 IDH1 G3BP1 CEACAM8 NR2F1 SLC16A1 MCM2 COL6A2 DPYSL3 ZMYM4 GUSB FLOT1 FGFR2 SLCO4A1 PLEKHA5 TCN1 ZNF512B BID
SKP2 PLOD2 USP21 RRM2 SLC2A1 SLPI PI3 VEGFA VEGFB KRT23 UNG FCGR3B ADARB1 EXTL2 DUT SLC38A2 CTBP1 LRP8 CDK14 CKAP4 S100A9 RPIA SACM1L EGFL6 LBR
MS4A3 GSDME PTMS SPON2 PCLAF MLF2 H2AZ2 HSD17B4 PPARG HHEX WNT5A BTBD3 APBA2 FLOT2 P4HA1 ANKMY2 INHBB MET NME4 LDB2 TMEM109 SLC25A1 TARDBP UBA1 TMPO
RNF128 TTC3 SCD PCMTD2 CYP4B1 TENM1 COLEC12 TGFB1 TMX4 CST7 CDK16 PLEK ITFG1 ATN1 BASP1 TFRC MYBL1 ZNF532 FGG CALML5 USP48 HMG20B PCBP2 PHKA2 DPAGT1
TBC1D4 KLRF1 LOXL1 RBCK1 ALOX5 HEY1 IGFBP4 HERC2 CYP4F3 TP63 TMEM41B ABCC1 KRT6A TMEM45A DHFR RO60 CCDC86 MLEC JADE1 CDKN2A IDH3B EFR3A RGL2 ZNF580 ATAD2
KRT5 DDX11 UPK1B SMARCA1 ALDH4A1 DEFA4 TRHDE CSGALNACT1 CBX5 TAPBP PSMD5 PHC1 CD200 SUCLG2 HPGD MPZL2 SQLE VCAM1 PEA15 ANXA10 ARNT2 FKBP4 KIF11 SLC19A1

Link: https://ncbi.nlm.nih.gov/gene/7786
